# CPC002 VCAP 6H-bcl-2 inhibitor-10.0

Organism: Homo sapiens
Source: Enrichr library LINCS L1000 Chem Pert
Set type: genes differentially expressed after treatment with a drug or compound
Resource: https://clue.io/

Up-regulated or higher (32):
AMZ2 ANKRD12 ANXA2P1 ARHGAP12 ATP2B2 B3GALT1 BCLAF1 CASKIN2 CD81 CDHR1 CEP97 CLN3 CRY2 DEFB1 DICER1 DNMT1 DTNA EP300 HAVCR1 IGF1R IL6ST KCNMA1 PCMT1 PLPBP PNLIPRP2
PTK2B RFPL2 SNHG20 SYNGR3 TMEM258 VPS26C ZNF329

Down-regulated or lower (18):
ACTL7A, FZD1, COX7C, SLC19A4P, CPA2, ZNF821, ERBIN, ZNF91, APMAP, CLPP, TMEM230, HLA-DRA, ATP6V1E1, ATP5F1D, NOP14-AS1, ZNF862, MRPL24, QTGAL
